Organism: Homo sapiens
Source: Enrichr library LINCS L1000 CRISPR KO Consensus Sigs
Set type: genes differentially expressed after knockdown, knockout, mutation or overexpression of the named gene
Resource: https://maayanlab.cloud/sigcom-lincs/#/Download

Up-regulated or higher (249):
A2M, ABCA8, ABCG1, ACADL, ACKR1, ACTB, ACTG2, ADAMTSL3, ADCY3, ADGRF5, ADGRL2, ADH1B, AGR2, ALDH1A2, ALDH1A3, ANKS1A, ANO1, ANOS1, AOC3, AP1S2, APLP2, APOLD1, AQP1, ARAP3, ARHGAP29,
ARHGEF40, ASAP1, ASF1B, ASPH, ATP2A2, ATXN1, BCL6, BST2, BTBD3, C7, CACNA2D2, CADM1, CADPS2, CD163, CD209, CD302, CD36, CD93, CD99, CDH5, CENPF, CHD9, CHGB, CHRDL1, COL15A1,
COL18A1, COL21A1, COL4A5, COL4A6, COPA, CPE, CPVL, CSE1L, CST3, DACH1, DCHS1, DCLK1, DIXDC1, DLC1, DNAJA3, DNMT3A, DPT, DST, ECHDC2, EDNRA, EFNB2, ELP1, ENTPD1, EPB41L3, F13A1,
FABP4, FADS2, FASN, FBLN1, FBN1, FCGR2A, FEZ1, FHL1, FILIP1L, FLNA, FLT1, FMO2, FOXF1, FRY, FSTL1, FXYD6, FZD6, GANAB, GATM, GDI1, GIMAP4, GNAS, GOLGA8H, GPC3, GPM6B,
GRIA2, GRK5, HBB, HEY1, HHEX, HLA-DPA1, HLF, HMBOX1, HSPB8, HUWE1, HYOU1, ID1, IGF1, IL13RA2, IMPDH2, INPP5A, IRAK1, IRF8, IRS2, ITIH5, KANK2, KDR, KIF14, KIF20A, LAMA2,
LAMA4, LAMC1, LAMP3, LANCL1, LAPTM4B, LGR5, LHFPL6, LIMCH1, LMO3, LMO4, LPL, LPP, LRIG1, LYST, LYVE1, MAF, MAGED1, MCAM, MCM2, MECOM, MFAP4, MGP, MS4A4A, MS4A6A, MTHFD1,
MTUS1, MYH11, MYO5C, NCAM1, NEBL, NES, NETO2, NFIB, NID1, NR2F1, NR4A2, NRP1, P2RY14, P4HB, PAFAH1B1, PALMD, PBX1, PCDH17, PCM1, PCSK5, PDE3B, PDZD2, PER3, PGC, PIP4K2B,
PLAGL1, PLAT, PLN, PLTP, PLVAP, PMP22, PODXL, PRDX2, PRKDC, PRMT1, PTGIS, PTK2, QKI, RAD23A, RAMP3, RASSF2, RBP1, RDX, RET, RGS5, RHOBTB3, RNASE1, RNF130, RNF144A, RNF167,
RPN2, RPS6KA2, RTL8C, RUSC1, SAMHD1, SETBP1, SETD5, SFRP1, SFTPC, SFTPD, SLCO2B1, SMARCA1, SOBP, SORBS1, SORL1, SPARC, SPARCL1, SPRY1, SRPRA, SRPX, SRSF1, STON1, SUCLG2, SVIL, SYNM,
TATDN2, TBC1D4, TBL1X, TBX3, TCF4, TCIM, TENT5A, TGFBI, TGM2, THBD, TJP2, TLE4, TMEM204, TMSB15A, TNS1, TPBG, TRMT5, UBE2S, UNC13B, VWF, WWC3, WWTR1, ZCCHC24, ZNF589

Down-regulated or lower (243):
ACOT13 ADM AEBP1 AHNAK AK5 AMDHD2 ANXA4 AOC1 APOBEC3G ARC ARHGAP22 ASS1 ATP5MF ATP6V0E1 ATP6V1F BAMBI BBOX1 BHLHE41 BIK BLNK BPGM BUD31 CA12 CAPG CAPN1
CAPZA2 CASP10 CCK CCL20 CD177 CD38 CD3D CD79B CD9 CDH1 CEACAM7 CEMIP CHI3L1 CIAO3 CKS2 CLCA4 CLDN4 CLDN7 CLIC3 CLTB COMP COX5B COX7A2 CPSF4 CRABP2
CRIPT CRYAB CSTA CSTB CTNND1 CTSD CTSZ CXCL3 CXCL8 CYBA CYP1B1 CYP3A5 DDIT3 DDX21 DEF8 DEPTOR DIPK1A DOK5 DPEP1 DPP4 DSP DYNLL1 E2F2 EAF2 ELF3
EMP1 EMX2 ESR1 ETHE1 ETNK1 FGB FTH1 GADD45A GALNT1 GALNT3 GAPDH GCAT GHR GJA1 GLOD4 GPNMB GPR137B GRIA3 GSTO1 HK2 HOXC6 HSBP1 HTRA1 IER5 IGLL1
IPO13 ISG20 ITM2C JMJD6 JUP KLK10 KLK11 KLK5 KLK6 KLK7 KRT14 KRT15 KRT16 KRT19 KRT5 KRT6B KRTAP1-1 LAMTOR3 LCMT1 LCN2 LGALS2 LGALS3 LGALS4 LRRC15 LY96
LYN LYRM4 MAFF MAMLD1 MAP2K3 MAP7 MICB MMP9 MPC2 MRPL18 MRPS18A MT1G MT1H MT1HL1 MT1X MT2A MUC1 MUC2 MUC4 MYL12B MYO6 MZB1 NEU1 NPC2 NRXN2
NT5E NUPR1 PDCD10 PDZK1IP1 PEG10 PERP PHLDA2 PI3 PIK3CA PLAAT4 POU2AF1 PPBP PPCS PPIH PPP1R3C PRKCI PRRG1 PSMB9 PSMG2 PTK2B PTX3 PYCARD RALA RAP1B RAP2B
RBX1 RGS10 RGS4 RHCG RPS27L RRAGC S100A10 S100A11 S100A14 S100A7 S100A8 S100A9 SAR1B SAT1 SATB2 SCGB1D2 SCGB2A1 SCGB2A2 SCN3A SCPEP1 SERPINB1 SERPINB2 SFRP4 SLC14A1 SLC1A1
SLC35D1 SLC38A1 SLC38A2 SLC3A1 SLPI SMAGP SNAI2 STC2 STEAP1 SWAP70 TDO2 TGIF1 THBS2 TIMM22 TM4SF20 TM4SF4 TM9SF3 TMEM126B TMEM14A TMEM59 TNFRSF11B TPD52L1 TPST2 TRAPPC2L TRAPPC6A
TRIM29 TSPO TVP23B TWF1 UBE2L6 VAMP2 VAMP8 VAV3 VCAM1 VDR VNN1 VPREB3 VSNL1 VTCN1 YPEL5 ZFP36L2 ZNF277 ZNHIT1

Gene set: TESPA1
